Set: BRD-K51320264_-666_HT29_6.0_h_10.0_um
Species: Homo sapiens
Database: Harmonizome dataset LINCS L1000 CMAP Signatures of Differentially Expressed Genes for Small Molecules
Set type: small molecule perturbation
Association: gene-small molecule associations by differential expression of gene following small molecule perturbation
Measurement: gene expression by L1000 assay

Increased expression (2):
DCN NPY

Decreased expression (3):
- AQP1 (aquaporin 1 (Colton blood group))
- TIPARP (TCDD inducible poly(ADP-ribose) polymerase)
- VEGFA (vascular endothelial growth factor A)
